Organism: Homo sapiens
Source: Enrichr library LINCS L1000 Chem Pert
Set type: genes differentially expressed after treatment with a drug or compound
Resource: https://clue.io/

Up-regulated or higher (122):
LILRB3, GART, AGER, MTMR8, DECR2, TFPI, FOXN1, NR2F6, AHCYL2, VAMP2, CLTB, IQGAP1, PGRMC1, STAC, NOS2, PNLIPRP2, DCAF11, GOLGA1, GTF2E2, REEP5, NR4A3, RREB1, ITCH, ZNF148, CNPPD1,
RTF2, UBAP2L, SNRPD3, PNP, ZKSCAN4, APOA1, ITGB4, NPAS1, APOE, ATP5F1D, CLCN4, OPRM1, IER3IP1, ANKRD26, ACKR4, DTNB, CD55, IGFBP1, DPY19L4, HMBS, ITGA2B, CMTM6, PREPL, HDGFL3, C6orf120,
CLEC10A, KRT4, HAVCR1, NOP14-AS1, ZNF83, LDLRAP1, ZNF821, PTPRC, C11orf58, MTCL2, DTNA, CALHM2, INPP5B, NEU2, CARMIL1, COX7C, PLEKHJ1, LAMA1, CUL3, CEP76, TBC1D1, ARMC6, SYNRG, CCL18, OLFM1,
HTR3A, LOX, LIMCH1, TEDC2, TCF12, HEXB, HNRNPA3, HUS1, KIR3DL1, HSPG2, ARHGAP33, IL27RA, HUNK, ARHGEF6, ETF1, TGFBR2, RENBP, COL18A1, FASTKD1, TMEM74B, TNFRSF25, CCDC7, ATP6V0E1, ZNF329, CEP72,
SLC26A1, LAMB4, FBXL12, GYG2, DPF2, CNOT1, CPA2, UTP14A, CLIC1, LEPR, PHC1, PTPRJ, DYNC1LI2, IFT81, CD44, JUN, ATP6V0A2, DNASE2, HBB, CYP2R1, TMT1A, DPT

Down-regulated or lower (110):
- AASS (aminoadipate-semialdehyde synthase)
- ACTR5 (actin related protein 5)
- ADAM11 (ADAM metallopeptidase domain 11)
- ADIPOR2 (adiponectin receptor 2)
- ADM (adrenomedullin)
- ALG5 (ALG5 dolichyl-phosphate beta-glucosyltransferase)
- ANKRD10 (ankyrin repeat domain 10)
- APAF1 (apoptotic peptidase activating factor 1)
- ARF4 (ARF GTPase 4)
- ARHGAP25 (Rho GTPase activating protein 25)
- ASB1 (ankyrin repeat and SOCS box containing 1)
- AUP1 (AUP1 lipid droplet regulating VLDL assembly factor)
- BACH1 (BTB domain and CNC homolog 1)
- BAMBI (BMP and activin membrane bound inhibitor)
- BBS4 (Bardet-Biedl syndrome 4)
- BCR (BCR activator of RhoGEF and GTPase)
- BIN1 (bridging integrator 1)
- BRF2 (BRF2 general transcription factor IIIB subunit)
- BTN2A1 (butyrophilin subfamily 2 member A1)
- C12orf43 (chromosome 12 open reading frame 43)
- CALCRL (calcitonin receptor like receptor)
- CALM1 (calmodulin 1)
- CAPRIN1 (cell cycle associated protein 1)
- CAPZB (capping actin protein of muscle Z-line subunit beta)
- CASP3 (caspase 3)
- CCNT2 (cyclin T2)
- CCR9 (C-C motif chemokine receptor 9)
- CD28 (CD28 molecule)
- CDHR1 (cadherin related family member 1)
- CEACAM5 (CEA cell adhesion molecule 5)
- CEP135 (centrosomal protein 135)
- CHIC2 (cysteine rich hydrophobic domain 2)
- CROCC (ciliary rootlet coiled-coil, rootletin)
- CTRL (chymotrypsin like)
- CYLD (CYLD lysine 63 deubiquitinase)
- CYP2A7 (cytochrome P450 family 2 subfamily A member 7)
- CYP3A43 (cytochrome P450 family 3 subfamily A member 43)
- DARS1 (aspartyl-tRNA synthetase 1)
- DCAF8 (DDB1 and CUL4 associated factor 8)
- DDIT4 (DNA damage inducible transcript 4)
- DEGS1 (delta 4-desaturase, sphingolipid 1)
- DMAC2L (distal membrane arm assembly component 2 like)
- DOK4 (docking protein 4)
- EGFR (epidermal growth factor receptor)
- ENGASE (endo-beta-N-acetylglucosaminidase)
- ERLIN1 (ER lipid raft associated 1)
- ESR1 (estrogen receptor 1)
- FAM13A (family with sequence similarity 13 member A)
- FAM184A (family with sequence similarity 184 member A)
- FFAR2 (free fatty acid receptor 2)
- FLOT1 (flotillin 1)
- FOXG1 (forkhead box G1)
- FOXH1 (forkhead box H1)
- FPR3 (formyl peptide receptor 3)
- GAD1 (glutamate decarboxylase 1)
- GADD45A (growth arrest and DNA damage inducible alpha)
- GDNF (glial cell derived neurotrophic factor)
- GET1 (guided entry of tail-anchored proteins factor 1)
- GNAT1 (G protein subunit alpha transducin 1)
- GPATCH1 (G-patch domain containing 1)
- GPC4 (glypican 4)
- GPX7 (glutathione peroxidase 7)
- GRB10 (growth factor receptor bound protein 10)
- H2AC8 (H2A clustered histone 8)
- HFE (homeostatic iron regulator)
- HPCAL1 (hippocalcin like 1)
- HPRT1 (hypoxanthine phosphoribosyltransferase 1)
- HROB (homologous recombination factor with OB-fold)
- INPP1 (inositol polyphosphate-1-phosphatase)
- ITGB3BP (integrin subunit beta 3 binding protein)
- JADE2 (jade family PHD finger 2)
- JMJD6 (jumonji domain containing 6, arginine demethylase and lysine hydroxylase)
- KBTBD2 (kelch repeat and BTB domain containing 2)
- KLHL21 (kelch like family member 21)
- LAGE3 (L antigen family member 3)
- LRP12 (LDL receptor related protein 12)
- LYRM1 (LYR motif containing 1)
- MAP2K5 (mitogen-activated protein kinase kinase 5)
- MNAT1 (MNAT1 component of CDK activating kinase)
- MYO10 (myosin X)
- MYO15B (myosin XVB)
- NENF (neudesin neurotrophic factor)
- NMT1 (N-myristoyltransferase 1)
- NOSIP (nitric oxide synthase interacting protein)
- NPC1 (NPC intracellular cholesterol transporter 1)
- NR1I2 (nuclear receptor subfamily 1 group I member 2)
- NRIP3 (nuclear receptor interacting protein 3)
- NUS1P3 (NUS1 pseudogene 3)
- OSGIN1 (oxidative stress induced growth inhibitor 1)
- OXA1L (OXA1L mitochondrial inner membrane insertase)
- PLA2G15 (phospholipase A2 group XV)
- PLSCR4 (phospholipid scramblase 4)
- PRUNE1 (prune exopolyphosphatase 1)
- PSME2 (proteasome activator subunit 2)
- PTK2B (protein tyrosine kinase 2 beta)
- RBM12B (RNA binding motif protein 12B)
- RECK (reversion inducing cysteine rich protein with kazal motifs)
- RFC2 (replication factor C subunit 2)
- RNASEH2A (ribonuclease H2 subunit A)
- RPN1 (ribophorin I)
- SGCB (sarcoglycan beta)
- SKIC2 (SKI2 subunit of superkiller complex)
- SLC30A10 (solute carrier family 30 member 10)
- SLC38A6 (solute carrier family 38 member 6)
- SRPK3 (SRSF protein kinase 3)
- STAT5B (signal transducer and activator of transcription 5B)
- TCERG1 (transcription elongation regulator 1)
- TP53BP1 (tumor protein p53 binding protein 1)
- ZNF10 (zinc finger protein 10)
- ZNF586 (zinc finger protein 586)

Set: CPC007 HA1E 6H-BRD-K84203638-10.0
